EGFR CPC014 SKB 24H:BRD-K73293050-001-01-5:10
Homo sapiens, KEA3, L1000FWD kinase drug targets library

Content: genes that change under drugs that target the kinase (L1000)

Genes (429):
UTS2, INSR, GNS, TBC1D8, PPBP, HIGD1A, AMDHD2, DLK1, DCT, ELN, BTG2, H1-0, EMP2, PHYH, SERPINB3, ALDH6A1, TPM4, CDC20, KIT, LRP4, CYP2E1, EMP1, SFTPB, MMP9, CALHM2,
ERAP2, OAT, PLCL2, PSMB9, MACF1, TUBB3, PSMB8, SNHG14, TMEM45A, EIF5, ARHGEF6, F13A1, SLC1A3, IGKC, DDX60, CEP68, CHST15, IGFBP3, GALNT3, BTN3A2, GIMAP6, NEUROD1, ATF5, CYBRD1, PSMB5,
ALDH3A2, LTF, COL2A1, TBXA2R, ADH1B, GPM6A, BCL6, LAMA4, SLC2A5, PXMP2, TCF7L2, TP53I3, STXBP6, N4BP2L1, MLLT11, MYH11, GAS1, CSGALNACT1, GOLM1, MACROD1, IFITM1, ASNS, CASP10, IFI16, EGR1,
ITM2A, HLA-E, KRT5, CPS1, RARRES1, KRT16, PIK3IP1, CES2, OSMR, RFNG, PDE1A, SERPINB2, TSPAN6, TFPI, SMPDL3A, INHBA, KLK6, MMP1, KLF9, NOC3L, MUC4, RPS4Y1, ZNF586, MTARC2, S100A9,
DOK5, MZB1, S100A8, NFIB, TKTL1, VNN1, TFF3, MARCKS, RANBP1, EPHX1, TPP1, TSPAN7, DNAJC10, STOM, SOD2, TLR4, TRD, ACAT2, UCHL1, PGK1, MAGED1, G3BP1, IPO4, E2F5, EHD4,
KRT6A, CTSL, SYNCRIP, TEX10, AMMECR1, BMP2, SERPINE1, GBP2, PGAM1, COL1A1, SEC22B, IGHMBP2, UTP14A, LTBP3, SEC61G, CCDC28A, SLC39A6, MAGEA10, PLP1, CLIC5, PTPN13, DAAM1, TXNIP, PLN, AKR1C3,
TFEC, LEF1, IKZF1, CXCL9, TUBB6, DCXR, NME1, CCT6A, CCND1, GUSB, HLA-G, SKIC8, CLTB, LMOD1, SPOCK2, FAM162A, RBP1, LPL, PMP22, CD302, TIMM8B, POU2AF1, SLC25A36, DHRS9, SEC23B,
MGP, PSMC6, GABARAPL1, GUSBP11, WDTC1, GPX4, TUBB4B, KLHL21, PLA2G2A, RFC2, SPTBN1, RASA4, BST2, ENO2, FBN2, IGKV4-1, DUSP6, BTG3, TCL1A, DMAC2L, MAOB, PCK1, F2RL1, WDR12, TBC1D4,
S100A2, CD34, SPINK1, HECA, TLE1, ECM2, SLC3A1, ELOVL1, EZH2, TSC22D3, HPRT1, CAPRIN2, SLC2A3, NFATC1, PRSS23, MLPH, MYCBP, PLAAT4, AIF1, VCAN, HLF, PKM, IL6ST, IFIT1, SFTPA2,
SYNM, PSMD14, PTTG1, DHRS2, ABCA1, FHL1, GPR37, PUM3, TAPBP, HLA-C, COX7A1, PLSCR4, SLC2A1, OPTN, TMEM140, FYB1, SULT1C2, FGG, SERPINA1, MMP11, HMOX1, SECTM1, DEGS1, FCER1A, PSMD2,
KRT23, NAAA, CCL2, ATOX1, FKBP5, HLA-B, CAPN3, EIF4A1, MAGEA12, IFI44L, SCEL, SIGIRR, NXN, CPVL, CFB, SERPING1, HBEGF, SLC4A4, TUBB2B, MDFIC, SCGB2A2, PON2, SYN2, TIMELESS, HPGD,
CHN2, TRDV3, G0S2, RETREG1, TSPAN13, CD24, PHLDA1, MAN1C1, FIS1, TPPP3, UAP1, BEX1, NVL, KCTD12, GPM6B, PPFIBP2, NETO2, NTS, ALCAM, CYP3A5, SHMT1, ANK3, KPNA2, EXPH5, TMT1A,
ASPN, THBS1, CCND2, RNASET2, COPS7A, GPX3, FBP1, CITED2, LEPR, RNF130, CDIPT, GRN, SCAF11, ODC1, NDN, FAM110B, DPYD, CLEC2D, HLA-F, MAGT1, EXOSC4, PLAAT3, PLCB4, CNN3, PCBP2,
RRM2, PRKAR2B, NRN1, GNAS, CALCRL, FGB, ALDOB, GLUL, SFRP1, S100A7, TPM1, TNNC1, CTSA, MAOA, KRT14, IL17RB, MAFF, KLK5, ITM2B, NUPR1, DDX3Y, DPP4, CRIP2, CCN1, AGPAT5,
SCARB2, LHX2, GMFG, DCLK1, TGFBI, AUTS2, SESN1, THY1, NR2F1, MAGEA6, MARCHF1, EDNRA, TOB1, TNFAIP3, DYRK2, AREG, ARHGAP29, PTGER4, MCOLN1, KRT6B, GSTP1, EIF5A, ADCY9, NOP16, PRAME,
IGL, PDE4DIP, CNR1, DDIT4, POLB, STMN1, CXCL14, MAGEA3, ABCA8, RCAN2, ZFPM2, HOXB6, CHRDL1, FGA, SLC1A1, MAFB, INSIG1, ADGRF5, NEU1, NQO2, SAP30, CD163, ITGA6, LSM7, MAGED2,
SORBS2, COG7, GIMAP4, MS4A4A, BMP6, CTDSP2, RBPMS, FAM107A, KLF4, IGSF1, TNFSF10, ADA2, BTG1, STC2, GPD1L, NPC1, MBP, OXTR, F3, NOTCH1, NKX2-2, PDLIM3, C7, GAB2, CYBB,
SLC25A4, ADAMDEC1, SPRR1B, MLANA
